Organism: Homo sapiens
Source: Harmonizome dataset Tahoe Therapeutics Tahoe 100M Perturbation Atlas
Set type: drug perturbation
Association: gene-drug perturbation associations by differential expression of gene following drug perturbation
Measurement: gene expression by RNA-seq

Increased expression (100):
- TXNRD1 (thioredoxin reductase 1)
- DSCAM (DS cell adhesion molecule)
- HSP90B1 (heat shock protein 90 beta family member 1)
- RAD21 (RAD21 cohesin complex component)
- GFPT1 (glutamine--fructose-6-phosphate transaminase 1)
- OGA (O-GlcNAcase)
- EEF2 (eukaryotic translation elongation factor 2)
- SLC7A11 (solute carrier family 7 member 11)
- HSP90AB1 (heat shock protein 90 alpha family class B member 1)
- CTNND1 (catenin delta 1)
- CALR (calreticulin)
- KMT2C (lysine methyltransferase 2C)
- GCLC (glutamate-cysteine ligase catalytic subunit)
- SPTBN1 (spectrin beta, non-erythrocytic 1)
- HYOU1 (hypoxia up-regulated 1)
- PTK2 (protein tyrosine kinase 2)
- PPP1R15A (protein phosphatase 1 regulatory subunit 15A)
- HNRNPA2B1 (heterogeneous nuclear ribonucleoprotein A2/B1)
- TAF15 (TATA-box binding protein associated factor 15)
- MBNL2 (muscleblind like splicing regulator 2)
- SLC2A1 (solute carrier family 2 member 1)
- KRT8 (keratin 8)
- ANKRD11 (ankyrin repeat domain 11)
- ANKRD12 (ankyrin repeat domain 12)
- YWHAZ (tyrosine 3-monooxygenase/tryptophan 5-monooxygenase activation protein zeta)
- GOLGA4 (golgin A4)
- PDIA4 (protein disulfide isomerase family A member 4)
- GARS1 (glycyl-tRNA synthetase 1)
- PTMA (prothymosin alpha)
- CLTC (clathrin heavy chain)
- ARHGEF12 (Rho guanine nucleotide exchange factor 12)
- ATAD2 (ATPase family AAA domain containing 2)
- ADAM17 (ADAM metallopeptidase domain 17)
- GPRC5A (G protein-coupled receptor class C group 5 member A)
- RB1CC1 (RB1 inducible coiled-coil 1)
- GSK3B (glycogen synthase kinase 3 beta)
- PDZD8 (PDZ domain containing 8)
- PABPC1 (poly(A) binding protein cytoplasmic 1)
- COG5 (component of oligomeric golgi complex 5)
- ZMYM2 (zinc finger MYM-type containing 2)
- BIRC6 (baculoviral IAP repeat containing 6)
- HELZ (helicase with zinc finger)
- NAMPT (nicotinamide phosphoribosyltransferase)
- ZFAND3 (zinc finger AN1-type containing 3)
- DNAJC3 (DnaJ heat shock protein family (Hsp40) member C3)
- ATXN1 (ataxin 1)
- VEGFA (vascular endothelial growth factor A)
- PLEC (plectin)
- CKAP5 (cytoskeleton associated protein 5)
- UBR5 (ubiquitin protein ligase E3 component n-recognin 5)
- PAN3 (poly(A) specific ribonuclease subunit PAN3)
- FTH1 (ferritin heavy chain 1)
- KRT18 (keratin 18)
- PRRC2C (proline rich coiled-coil 2C)
- SRRM2 (serine/arginine repetitive matrix 2)
- LSM14A (LSM14A mRNA processing body assembly factor)
- MKI67 (marker of proliferation Ki-67)
- AP2B1 (adaptor related protein complex 2 subunit beta 1)
- NPM1 (nucleophosmin 1)
- SUCO (SUN domain containing ossification factor)
- ESRP1 (epithelial splicing regulatory protein 1)
- TPR (translocated promoter region, nuclear basket protein)
- FAM135A (family with sequence similarity 135 member A)
- SUPT5H (SPT5 homolog, DSIF elongation factor subunit)
- PPP6R3 (protein phosphatase 6 regulatory subunit 3)
- FNIP1 (folliculin interacting protein 1)
- USP3 (ubiquitin specific peptidase 3)
- CSNK1A1 (casein kinase 1 alpha 1)
- TOP2A (DNA topoisomerase II alpha)
- EFR3A (EFR3 homolog A)
- ACTN4 (actinin alpha 4)
- AKAP9 (A-kinase anchoring protein 9)
- EIF4B (eukaryotic translation initiation factor 4B)
- RBM33 (RNA binding motif protein 33)
- PSME4 (proteasome activator subunit 4)
- CNOT12 (CCR4-NOT transcription complex subunit 12)
- UBR4 (ubiquitin protein ligase E3 component n-recognin 4)
- EIF3A (eukaryotic translation initiation factor 3 subunit A)
- CALU (calumenin)
- KMT2E (lysine methyltransferase 2E (inactive))
- RBM39 (RNA binding motif protein 39)
- NCKAP1 (NCK associated protein 1)
- ACBD3 (acyl-CoA binding domain containing 3)
- KDM6A (lysine demethylase 6A)
- PDS5B (PDS5 cohesin associated factor B)
- NIPBL (NIPBL cohesin loading factor)
- ABHD2 (abhydrolase domain containing 2, acylglycerol lipase)
- PARP4 (poly(ADP-ribose) polymerase family member 4)
- MYH9 (myosin heavy chain 9)
- CCNL1 (cyclin L1)
- HSPA8 (heat shock protein family A (Hsp70) member 8)
- NSMCE2 (NSE2 SUMO ligase component of SMC5/6 complex)
- AFDN (afadin, adherens junction formation factor)
- MAL2 (mal, T cell differentiation protein 2)
- SBF2 (SET binding factor 2)
- RICTOR (RPTOR independent companion of MTOR complex 2)
- KDM3A (lysine demethylase 3A)
- ARGLU1 (arginine and glutamate rich 1)
- CUL3 (cullin 3)
- XPOT (exportin for tRNA)

Decreased expression (100):
- TPT1 (tumor protein, translationally-controlled 1)
- KRT20 (keratin 20)
- LOC102724023 (glutamine amidotransferase class 1 domain containing 3B)
- MYH14 (myosin heavy chain 14)
- CD55 (CD55 molecule (Cromer blood group))
- SLC12A2 (solute carrier family 12 member 2)
- ATP1B1 (ATPase Na+/K+ transporting subunit beta 1)
- LAMA4 (laminin subunit alpha 4)
- EGR1 (early growth response 1)
- CYP3A5 (cytochrome P450 family 3 subfamily A member 5)
- PITPNC1 (phosphatidylinositol transfer protein cytoplasmic 1)
- GMDS (GDP-mannose 4,6-dehydratase)
- NAALADL2 (N-acetylated alpha-linked acidic dipeptidase like 2)
- POF1B (POF1B actin binding protein)
- MYO1E (myosin IE)
- ZSWIM6 (zinc finger SWIM-type containing 6)
- BAIAP2L1 (BAR/IMD domain containing adaptor protein 2 like 1)
- DIAPH2 (diaphanous related formin 2)
- GAPDH (glyceraldehyde-3-phosphate dehydrogenase)
- RPLP1 (ribosomal protein lateral stalk subunit P1)
- FRY (FRY microtubule binding protein)
- CCSER1 (coiled-coil serine rich protein 1)
- TRIB1 (tribbles pseudokinase 1)
- SLC45A4 (solute carrier family 45 member 4)
- PTPRK (protein tyrosine phosphatase receptor type K)
- INTS6 (integrator complex subunit 6)
- TJP1 (tight junction protein 1)
- TMSB10 (thymosin beta 10)
- SERPINA1 (serpin family A member 1)
- PDE4D (phosphodiesterase 4D)
- RPL35A (ribosomal protein L35a)
- KRT19 (keratin 19)
- MAML3 (mastermind like transcriptional coactivator 3)
- JUN (Jun proto-oncogene, AP-1 transcription factor subunit)
- ITPKC (inositol-trisphosphate 3-kinase C)
- SAMD12 (sterile alpha motif domain containing 12)
- SCD (stearoyl-CoA desaturase)
- RPLP0 (ribosomal protein lateral stalk subunit P0)
- FOSB (FosB proto-oncogene, AP-1 transcription factor subunit)
- MMP7 (matrix metallopeptidase 7)
- S100A10 (S100 calcium binding protein A10)
- RPS6 (ribosomal protein S6)
- NDRG1 (N-myc downstream regulated 1)
- ZMYND8 (zinc finger MYND-type containing 8)
- PPARD (peroxisome proliferator activated receptor delta)
- PLOD2 (procollagen-lysine,2-oxoglutarate 5-dioxygenase 2)
- SNTB1 (syntrophin beta 1)
- GAREM1 (GRB2 associated regulator of MAPK1 subtype 1)
- ZBTB20 (zinc finger and BTB domain containing 20)
- S100A6 (S100 calcium binding protein A6)
- NTN4 (netrin 4)
- WNT2B (Wnt family member 2B)
- KLK10 (kallikrein related peptidase 10)
- EXOC4 (exocyst complex component 4)
- LMO7 (LIM domain 7)
- LYZ (lysozyme)
- GSN (gelsolin)
- TNFRSF21 (TNF receptor superfamily member 21)
- ERO1A (endoplasmic reticulum oxidoreductase 1 alpha)
- CBL (Cbl proto-oncogene)
- DGKH (diacylglycerol kinase eta)
- ID1 (inhibitor of DNA binding 1)
- ABTB2 (ankyrin repeat and BTB domain containing 2)
- FNDC3B (fibronectin type III domain containing 3B)
- TLE4 (TLE family member 4, transcriptional corepressor)
- ETV6 (ETS variant transcription factor 6)
- RPL34 (ribosomal protein L34)
- PRR5L (proline rich 5 like)
- KLF3 (KLF transcription factor 3)
- RPL27A (ribosomal protein L27a)
- MAML2 (mastermind like transcriptional coactivator 2)
- ST3GAL1 (ST3 beta-galactoside alpha-2,3-sialyltransferase 1)
- HMGB1 (high mobility group box 1)
- HMGA2 (high mobility group AT-hook 2)
- CAPN8 (calpain 8)
- FBXO11 (F-box protein 11)
- RAB7A (RAB7A, member RAS oncogene family)
- SGMS2 (sphingomyelin synthase 2)
- LPP (LIM domain containing preferred translocation partner in lipoma)
- NPC1 (NPC intracellular cholesterol transporter 1)
- SOX4 (SRY-box transcription factor 4)
- PCED1B (PC-esterase domain containing 1B)
- CA12 (carbonic anhydrase 12)
- IMMP2L (inner mitochondrial membrane peptidase subunit 2)
- ITGA1 (integrin subunit alpha 1)
- EPB41L5 (erythrocyte membrane protein band 4.1 like 5)
- TMC5 (transmembrane channel like 5)
- FOS (Fos proto-oncogene, AP-1 transcription factor subunit)
- RPS24 (ribosomal protein S24)
- RPS8 (ribosomal protein S8)
- CUX1 (cut like homeobox 1)
- MACC1 (MET transcriptional regulator MACC1)
- PAQR5 (progestin and adipoQ receptor family member 5)
- LOC112694756 (uncharaterized LOC112694756)
- RRBP1 (ribosome binding protein 1)
- TBL1XR1 (TBL1X/Y related 1)
- ASPH (aspartate beta-hydroxylase)
- PRKN (parkin RBR E3 ubiquitin protein ligase)
- EEPD1 (endonuclease/exonuclease/phosphatase family domain containing 1)
- RAD51B (RAD51 paralog B)

Gene list: Topotecan (hydrochloride)_HT-29
Topotecan (hydrochloride) perturbation in HT-29 cell line (Tahoe Therapeutics)
